A549 XAV-939 10NM 24H
Homo sapiens, Enrichr library Sciplex Drug Perturbation Signatures 2025

Set type: genes differentially expressed after treatment with a drug or compound
Resource: https://jaspar.elixir.no/

Up-regulated or higher (500):
ABCC1, ABCG2, ABHD17B, ABHD18, ABTB3, ACACA, ACTN4, ACTR2, ACTR3, ADAM9, ADGRV1, AFG2A, AGAP1, AHNAK, AKR1B1, AKR1B10, AKR1C3, ALDH1A1, ALDH3A1, AMBRA1, ANKRD11, ANKRD13D, ANKS1B, ANXA2, AOPEP,
AP4E1, APLP2, APPBP2, AREG, ARFGEF1, ARHGAP11B, ARHGAP17, ARHGAP18, ARHGAP32, ARHGEF11, ARID1B, ASAP1, ASAP2, ASCC3, ASPM, ATP5F1B, ATP8B1, ATRX, ATXN2L, AURKB, AUTS2, B4GALT4, BASP1, BBX, BCAP31,
BCAS3, BFAR, BLTP2, BLVRB, BRI3BP, BRIP1, BSG, BTBD1, BTBD10, BTBD7, C2CD3, CA12, CACNA2D1, CALR, CAMK1D, CAMK2D, CAP1, CAVIN1, CBFA2T2, CBX5, CCDC47, CCDC6, CCDC80, CCDC88A, CCSER2,
CCT3, CDCA2, CDK5RAP2, CDKAL1, CDR2, CENPB, CENPE, CENPF, CENPK, CENPP, CEP112, CEP128, CEP55, CHD1, CHD8, CHST11, CKAP4, CKAP5, CLIP1, CLPTM1, CLPX, CLSTN1, CLU, CMIP, COASY,
COL4A6, COQ8B, COTL1, COX8A, CPT1A, CRTAP, CSGALNACT1, CTPS1, CTSB, CTSD, CYBA, CYP1B1, CYTH1, DAD1, DAPK1, DCAF10, DCBLD2, DCDC1, DCLRE1C, DDTL, DDX46, DDX5, DENND5B, DEPDC1B, DERL2,
DGCR2, DGKG, DHDDS, DHRS3, DHX15, DHX9, DNAJB14, DNM1, DNM2, DOCK10, DPP9, DST, DTL, DUSP16, ECE1, ECPAS, EEF1A2, EEF2, EIF3A, EIF4B, EIF4G3, ELMOD3, EMC10, EMP2, EMSY,
ENAH, ENO1, EPB41L1, EPB41L2, ETF1, EVPL, EXOC2, EXOC4, EXOC6B, FAM120A, FANCC, FANCM, FBXO17, FBXO28, FBXO46, FLII, FN1, FOXRED2, FTO, FUCA2, GABRB3, GALNT14, GAPDH, GCN1, GIPC1,
GLI2, GLYR1, GNAQ, GNB5, GNPDA1, GNPTAB, GOLGA4, GON4L, GPC1, GSTP1, H3-3B, HCFC1R1, HDAC4, HDAC8, HDGFL3, HERC4, HIP1, HMGA2, HMGB1, HNF1B, HNRNPA2B1, HNRNPUL1, HPS5, HS2ST1, HSP90AA1,
HSPD1, IFT74, IGF1R, IGF2BP1, IGF2BP3, ILRUN, IMMT, INCENP, INTS7, IPO9, IQSEC2, IST1, ITFG1, IWS1, JPT1, KANSL1, KAT6B, KATNBL1, KDELR1, KDM1A, KDM2A, KDM6A, KIAA0753, KIAA1671, KIF18B,
KIF23, KIF2A, KLF7, KNL1, KPNB1, KRT18, KRT19, KRT7, KRT8, LAMTOR4, LARP1, LDHA, LETMD1, LIMCH1, LNPEP, LNX1, LOC112694756, LRIG1, LRP8, LSG1, MAD1L1, MAGI3, MAP1B, MAP3K2, MAP3K21,
MAP4, MAPKAP1, MARCHF6, MARCHF7, MARCKS, MBNL1, MCFD2, MED13L, METTL2A, MFGE8, MICAL3, MKI67, MLEC, MMP24OS, MMS22L, MORF4L1, MPRIP, MRPS35, MRRF, MRTFA, MRTFB, MTF2, MVP, MYADM, MYO18A,
MYO1B, MYOF, NAMPT, NAP1L1, NCOA3, NCOA6, NCOA7, NDUFB11, NFIA, NOP58, NPEPPS, NRCAM, NRP1, NRP2, NSD3, NUCKS1, NUFIP2, NUMA1, NUP88, NUP98, OGA, OLA1, PABPC1, PAFAH1B1, PANK2,
PARD3, PARD3B, PARVA, PCCA, PCDH9, PCDHB16, PCSK5, PDCD6IP, PDE4B, PDE7A, PDGFD, PDIA6, PDLIM1, PDS5B, PDSS2, PFN1, PHF12, PHF14, PIEZO1, PIP4K2B, PITPNM2, PLCH1, PLOD2, POLA1, POLK,
POLR1A, PPA2, PPFIA1, PPP1R10, PPP2R5C, PPP2R5E, PPP6R3, PRC1, PRIM2, PRKD2, PRKDC, PROCR, PRPF40A, PRPF8, PRR11, PSAT1, PTAR1, PTEN, PTK2, PTPN2, PTPRJ, PUM1, QARS1, QSER1, RAB10,
RACGAP1, RAD51B, RALY, RANBP10, RANBP17, RANBP2, RASSF3, RBBP4, RBBP8, RBFOX2, RBM10, RBMS2, RCOR1, RDH11, REV3L, RHEB, RHOC, RICTOR, RNF167, RNF168, ROBO1, ROCK2, RPL18, RPL19, RPL23A,
RPL37, RPL38, RPLP0, RPLP1, RPS12, RPS14, RPS2, RPS24, RPS27A, RPS3, RRBP1, RRP7A, RSPO3, RTN3, RTN4, RTTN, RYBP, S100A4, SEC62, SEL1L, SEMA3C, SEPTIN9, SERBP1, SERINC1, SERPINE1,
SET, SF3B3, SIL1, SIN3A, SKP1, SLC11A2, SLC23A1, SLC26A2, SLC2A1, SLC35E3, SLC39A9, SLC4A7, SLC7A11, SLC7A5, SLIT3, SMC4, SMIM44, SND1, SNX27, SNX8, SPC25, SPTAN1, SRC, SRGAP2, SRP72,
SRPK1, SRPK2, SRRM2, SSBP4, ST3GAL1, STAT4, STK39, SUPT3H, TAF15, TASP1, TEAD1, TEX10, TFF1, THOC1, TICRR, TIPIN, TM4SF20, TM9SF3, TMEM131, TMEM135, TMEM267, TMEM97, TMOD3, TMSB10, TNKS2,
TNPO1, TOP2A, TPI1, TPX2, TRAPPC12, TRIP12, TRMT11, TSC2, TSPAN15, TUBA1B, TUBA1C, TUT7, TXN2, TXNRD1, UBA2, UBASH3B, UBC, UBE2E1, UBE2G2, UBE2I, UBE2Z, UBL4A, UQCRC1, URI1, USP3,
USP42, USP5, USP54, VGLL4, VIM, VOPP1, VTA1, WAPL, WDR33, WNK1, XRCC6, YARS2, YLPM1, YWHAB, ZBED5, ZDHHC9, ZFAND3, ZFR, ZMAT4, ZMYND8, ZNF106, ZNF518A, ZNF609, ZNF618, ZRANB3

Down-regulated or lower (499):
ABCA5, ABCC2, ABCC3, ABCC4, ABCD3, ABLIM1, ABTB2, ACACB, ACBD3, ACBD6, ACVR1, ACYP2, ADCY8, ADGRA3, ADIPOR2, AHI1, AK8, AKAP12, AKAP9, AKR1C1, AKR1C2, ALMS1, ANK3, ANKRD13C, ANKRD17,
ANKRD44, ANXA4, AP1S3, API5, APP, AQR, ARF4, ARHGAP26, ARHGAP35, ARHGAP5, ARHGEF28, ARIH1, ARIH2, ATE1, ATM, ATP1B3, ATXN7L1, BABAM2, BCL2L1, BCLAF1, BICD1, BIRC6, BMPR1B, BTN3A3, C5,
CACNA1D, CAMKMT, CANX, CATSPERB, CCNY, CD46, CDC123, CDC42BPA, CDC50A, CDK13, CDK6, CEACAM6, CEMIP2, CEP83, CERS6, CHD7, CHORDC1, CLASP1, CLIP2, CLMN, CMC1, CNKSR2, CNNM2, CNTNAP3B, CP,
CPEB4, CPLANE1, CPLX2, CPNE8, CRTC3, CS, CST3, CSTPP1, CTNNA1, CTSA, CTSL, CUL1, CUL4A, CUX1, CYB5B, CYP24A1, CYP2S1, CYSTM1, DCDC2, DCP1A, DDAH1, DDX42, DENND1A, DENND4A, DERA,
DGKH, DMWD, DMXL1, DNAH14, DNMBP, DOCK4, DSG2, DSTN, DUSP4, DYM, DYNC1H1, ECHDC2, EFNA5, EGLN1, EHBP1, ELF2, ELL2, EML2, ENOSF1, ENSA, EPB41L4A, EPHX1, EPS8, ERBIN, ERC2,
ERGIC1, ETFA, ETV4, EVA1C, EXT1, EZR, FAF2, FAM107B, FAM133B, FAM177A1, FANCL, FAT1, FBL, FBXL18, FBXL20, FBXO22, FER, FGG, FLNB, FNBP1, FNDC3A, FNDC3B, FOCAD, FOXP1, FRMD5,
GALK2, GALNT11, GAREM1, GARRE1, GATAD2A, GATAD2B, GCNT2, GDI2, GGA3, GGNBP2, GLG1, GLIS3, GNA12, GNB1, GNG12, GOLGB1, GPC6, GPCPD1, GPRC5A, GRAMD1A, GRAMD1B, GSK3B, H1-10, HDHD3, HDLBP,
HEATR5A, HECTD1, HECTD4, HECW1, HELZ, HERPUD1, HIBCH, HM13, HNRNPU, HP1BP3, HUWE1, IARS1, IGFBP3, IL1R1, IMMP1L, IMMP2L, INO80D, IQGAP1, IQGAP2, IRF3, IRS2, ITGB1, ITGB5, JARID2, JMJD1C,
KIAA1549, KIF13A, KIF13B, KIF16B, KLF13, KMT5B, KPNA4, KYNU, LAPTM4B, LIMS1, LPCAT3, LPGAT1, LPP, LRBA, LRIF1, LRP1B, LRPPRC, LRRFIP1, LSM14A, LTBR, LUC7L, LUC7L3, MACROD2, MAGI2, MALT1,
MANF, MAP2K5, MAPK1, MCM9, MCTP1, MCU, MEF2A, MESD, METTL8, MISP, MLPH, MON2, MPG, MSH3, MSI2, MSN, MTCH2, MTHFD1L, MUC5B, MYH9, MYLK, MYO1D, MYSM1, MZT2B, NBEA,
NBEAL1, NCEH1, NCOA2, NECTIN2, NEDD4, NEO1, NFAT5, NFE2L2, NHSL1, NIPSNAP1, NNMT, NOSTRIN, NPAS2, NR1D2, NR6A1, NRG1, NTN4, NUCB1, NUMB, NUMBL, NUP210, OGDH, OSBPL3, OSBPL9, P4HB,
PACS1, PAIP2, PATJ, PCNX4, PCYOX1, PDE10A, PDE3A, PDE4D, PDLIM5, PDPR, PDZD8, PER2, PHF20, PHGDH, PHKB, PHLPP1, PHYKPL, PIK3C2B, PITPNC1, PKM, PKN1, PLA2G4A, PLAUR, PLCB1, PLEKHA5,
PLIN4, PLPP1, PNPT1, POC1B, POGZ, PON2, POTEF, PPARG, PPP1CA, PPP1CB, PPP1R9A, PPP2R2C, PPP4R3A, PRKCA, PRKCSH, PRKD1, PROS1, PRSS23, PSMD11, PTBP3, PTER, PTGS2, PTMA, PTMS, PTPN12,
PTPRA, PTPRF, PTPRM, R3HDM1, RAB2A, RAB3GAP2, RAP1B, RAPGEF1, RAPH1, RARS1, RASA2, RBFOX3, RBM20, RBM33, RBM47, RBM6, RC3H1, RCC1, REV1, RFX2, RGS17, RHOBTB1, RHOT1, RHPN2, RILPL1,
RIN2, RIOK3, RNF145, RNF149, RNF19A, RNF216, RNF217, RORA, RPL13A, RPL28, RPL8, RPS11, RPS17, RPS6, RPS8, RSF1, RSRC1, SAMD4B, SCAF11, SCAF8, SCFD1, SEC24D, SEMA4B, SEPTIN6, SERPINA2,
SESTD1, SEZ6L2, SFXN1, SFXN5, SH3D19, SHANK2, SHLD1, SLA2, SLC16A4, SLC1A5, SLC25A12, SLC25A13, SLC2A13, SLC35B4, SLC39A11, SLC4A4, SMAD2, SMAD3, SMAD5, SMARCC1, SMC6, SMOC1, SNX1, SNX14, SPAG9,
SPATA7, SPRED1, SQSTM1, SREK1, SRFBP1, SRGAP1, SRSF4, SSR2, ST3GAL3, STAMBP, STAT3, SYAP1, SYNCRIP, SYNJ2, TACC2, TAOK3, TBC1D4, TBC1D8, TCEA1, TCF12, TESC, TFDP2, TFPI, TGFBR1, TGOLN2,
THRB, THSD4, THSD7A, TJP1, TLK1, TLK2, TM4SF1, TM4SF4, TMCC1, TMEM165, TMEM245, TMEM87A, TMTC2, TNFRSF10B, TNFRSF1A, TNKS, TNRC18, TNRC6B, TOB1, TOP1, TP53, TP53BP2, TRA2A, TRAK1, TRIM24,
TRPC1, TSG101, TTC28, TTC7A, TTL, TUBB, UBAP1, UBE2K, UBE3A, UBE4A, UBR4, UGGT2, UGP2, USP25, USP32, USP34, USP37, USP48, USP53, USP8, USP9Y, UTP14A, UTY, VKORC1L1, VPS13B,
VPS13D, VPS54, VTI1A, WDR27, WDR73, WRN, WWC1, WWOX, XBP1, XRCC5, XXYLT1, YBX3, YIPF4, YWHAZ, YY1AP1, ZBTB4, ZFP64, ZNF251, ZNF562, ZNF638, ZSWIM6, ZSWIM7, ZXDC, ZYG11B
